Benzohydroxamic-Acid
Homo sapiens, Enrichr library LINCS L1000 Chem Pert Consensus Sigs

Set type: genes differentially expressed after treatment with a drug or compound
Resource: https://maayanlab.cloud/sigcom-lincs/#/Download

Up-regulated or higher (246):
ABCC1, ACTR2, ACVR1, ADI1, ADO, AGPAT5, AKAP11, AKT3, ANKRD49, AR, ARMCX1, ARMCX2, ARMCX5, ARNT2, ASPH, ATF1, ATF7IP, BCL11A, CAPN2, CASD1, CASP10, CCDC85B, CCL8, CCNB2, CCND2,
CCP110, CD200, CD38, CD40, CD44, CD9, CDC25B, CDC42EP3, CDC73, CDCP1, CDS2, CELF2, CEP57, CHST1, CHST2, CIAO3, CKS1B, CLCA2, CLIC2, CNPY2, CNTNAP2, COBLL1, CPEB1, CPOX, CREBBP,
CRNKL1, CRYM, CSNK2A1, CSTF2T, CXCL10, CXCL11, CXCL13, CXCL9, DDX18, DEPTOR, DESI2, DIPK1A, DNAJB14, DSE, EAPP, EFHD1, EMP3, ENC1, ENO2, EOGT, ERBB4, ERI2, FABP6, FAM3C, FBXO21,
FGFR2, FIS1, FOXM1, FSD1, FUT9, G3BP1, G3BP2, GALNT3, GAS6, GDE1, GLS, GPNMB, GPRC5B, GREM1, GSPT2, HAPLN1, HDAC2, HERC2, HEXA, HIRA, HLA-DQA1, HLF, HNMT, HPGD, HSD17B6,
HSPA14, IDO1, IKZF1, INA, IPO13, ITFG1, ITGAE, ITGB1BP1, KAT2B, KCNN4, KCNS3, KYNU, LRIF1, LSM6, LY75, M6PR, MAD2L1, MAPKAPK3, MGAT2, MICALL1, MLH1, MPDU1, MPHOSPH6, MRPL35, MRTFB,
MTMR2, MTREX, MYO5C, MYT1L, MZB1, NCAPD2, NCAPD3, NCAPG2, NCK2, NEK2, NEK4, NETO2, NMU, NOX1, NPY, NR1H2, NRIP1, NUCKS1, NUDT11, NUDT15, OLFM4, PASK, PCLO, PDCD10, PDE2A,
PDE4A, PDGFRA, PDS5B, PDXDC1, PEA15, PGAM1, PID1, PLCB4, POU2AF1, PPP1R3C, PPP2R5E, PPP3CB, PRPS2, PRR15L, PTGER4, PTS, PUF60, PYROXD1, QRSL1, RAB2A, RAD23B, RAD51AP1, RANBP1, RBM15B, RFC5,
RIMS3, RNASE1, RNF138, ROCK2, RPP38, RPRD1A, S100A8, S100A9, SACM1L, SC5D, SCN3A, SCN3B, SDC1, SEMA3C, SETMAR, SFRP1, SGMS1, SH3BGRL, SH3GL3, SHB, SIRPA, SLC6A15, SMAD7, SMC1A, SMC2,
SMC3, SOCS2, SP3, SPTSSA, SRRM1, SRSF1, SST, ST6GAL1, ST6GALNAC5, STAT4, TGOLN2, THAP10, THBS1, THUMPD1, TIMM8B, TMEM106B, TMEM126B, TMEM131, TMEM14B, TMPRSS2, TMX1, TMX4, TOR1AIP1, TPST2, TRIM2,
TSPYL5, TUSC3, TXNDC9, UBQLN2, UFL1, UNC50, USP7, UXS1, VDR, VEGFA, VPS35L, VRK2, WT1, WTAP, YME1L1, YWHAH, ZNF22, ZNF318, ZNF331, ZNF85, ZW10

Down-regulated or lower (248):
NDRG1, PSAT1, PTTG1IP, THAP11, MAST4, IER3, DLC1, TLR4, CARD10, ECI2, IMPA2, TACSTD2, DUSP6, CAPN6, XPNPEP1, FGFR1, ASMTL, GADD45B, VAT1, WWTR1, ANGPTL4, SCGB2A2, CLIC3, CFI, C5AR1,
DNAJC12, TNNT1, EDN3, CXCL5, F2RL1, IFI6, OAS1, DKK1, ADGRG2, DDIT4, IL1RN, MTA1, MFNG, PLIN2, EVL, GRB10, TSPAN8, CRISP3, HEY1, HMOX1, STK17A, JAKMIP2, COL18A1, TM4SF1, NR2F2,
SSR3, STC1, WIPI1, NQO2, SERPINA5, ABCD3, AKAP12, E2F2, IFITM2, PRAME, SEMA3B, IL6ST, CBLB, PLEKHA4, RBM47, POSTN, NPL, ATF3, ALOX5AP, TSPAN13, RBP4, MGLL, HCLS1, VNN1, TNIP1,
LPL, COL9A3, NHERF1, HAL, IFI44L, LGALS1, LAMC1, PDZD2, DSP, FCGBP, CDH1, NGFR, MNAT1, ARHGEF6, CPA3, CDA, HIP1, MSX1, ABCG1, OLFML2B, ADD3, CLU, SRPX, CPVL, IGFBP4,
SERPINB1, ABCC3, ALDH8A1, MAP4, RTN2, LOXL2, RHOF, IRF7, PPARD, MAGEA1, ANXA2, CYP4F3, MYOF, SYNPO, LRRC17, CTNND2, GPC3, RHOC, PLAC8, RCOR1, FMO1, ACTG2, CITED2, BGN, SERPINA1,
PLAAT3, FCGRT, PACSIN2, FABP7, ELOVL5, SORBS1, IFITM1, FOXC1, POLD4, HOMER1, RGS1, SIX1, SLC67A1, FABP5, ABCA5, RAD51C, CHP1, ABHD4, C3, TMEM176B, BTG1, EIF4EBP1, MVP, TFPI, PFKL,
NR3C1, MGAM, FPGS, MGP, TXNIP, IFIT1, FST, IFI27, ASS1, GDF15, PARP12, GRK2, NUSAP1, HSPB8, ADGRE5, IFITM3, XBP1, LTBP1, PLAT, CDKN1A, REPS2, ENPP1, CLIC1, THBS4, IST1,
FGFR3, CXCL14, S100P, SRGN, STC2, GSTM3, MARCKSL1, ASNS, VPS28, TFF2, RAB11FIP1, MFAP2, PODXL, KRT23, BST2, CLTB, OSR2, SLC47A1, CYBA, PTX3, ACTA1, DSG1, MKNK2, MX1, ACTA2,
NPIPB3, ARHGDIB, NCALD, SAT1, MEOX1, TPPP3, RCAN1, ABAT, ANXA6, TFF1, WIF1, ISG15, SERPINA3, HERC5, DDR2, SNX10, AHNAK2, BPHL, PDZK1, OSTF1, PXDC1, NEDD9, RBP1, ZNF586, TSPAN3,
CXCR4, TNNC1, PIPOX, PLEKHB1, TYRP1, PPM1H, HOXC6, CST1, SYNM, IFI44, GMDS, AGR2, KCNJ16, STAP2, S100A11, KLHL41, MUC5AC, SIRT3, TUBB2B, TFF3, AQP3, MAGED2, TNFSF10
